Organism: Homo sapiens
Source: Enrichr library LINCS L1000 Chem Pert
Set type: genes differentially expressed after treatment with a drug or compound
Resource: https://clue.io/

Up-regulated or higher (61):
KCNH6 GNAI2 COMMD4 ANXA11 CASP6 STK39 DDX19A PLPBP CA12 CDS2 APLNR ARHGAP28 CHRDL1 NRTN CBFA2T2 CFAP45 CRISP3 BAX PRG4 DLGAP4 BUB1 ZXDB PTPRA LOC440434 ABL1
NOTCH1 DNAJC9 CLCN7 CLPX NAXD ATN1 CRK CINP APOE RPL39L ASPN FOSL2 CACYBP DCPH1 GMNN DST KPNA6 EPRS1 SOS2 CHRNA2 ALOX5AP AP2S1 CDK2 EP400 ARL2BP
BATF AGER MSH6 DSG2 ZWINT MEAK7 CIZ1 ENOX2 ANKMY1 GNB5 CASC3

Down-regulated or lower (78):
- ATP5MJ (ATP synthase membrane subunit j)
- CDK5RAP3 (CDK5 regulatory subunit associated protein 3)
- ADSL (adenylosuccinate lyase)
- ASF1A (anti-silencing function 1A histone chaperone)
- ESS2 (ess-2 spliceosome associated protein)
- DDX6 (DEAD-box helicase 6)
- NPAS2 (neuronal PAS domain protein 2)
- ATP6V1D (ATPase H+ transporting V1 subunit D)
- ARHGAP25 (Rho GTPase activating protein 25)
- AP1M2 (adaptor related protein complex 1 subunit mu 2)
- LDAH (lipid droplet associated hydrolase)
- AP3D1 (adaptor related protein complex 3 subunit delta 1)
- SOX11 (SRY-box transcription factor 11)
- SKIC2 (SKI2 subunit of superkiller complex)
- SLC5A6 (solute carrier family 5 member 6)
- ACAA2 (acetyl-CoA acyltransferase 2)
- ADCY2 (adenylate cyclase 2)
- NOLC1 (nucleolar and coiled-body phosphoprotein 1)
- EXTL1 (exostosin like glycosyltransferase 1)
- NPEPL1 (aminopeptidase like 1)
- AKT1 (AKT serine/threonine kinase 1)
- PKLR (pyruvate kinase L/R)
- SLC2A6 (solute carrier family 2 member 6)
- HMGCS1 (3-hydroxy-3-methylglutaryl-CoA synthase 1)
- IGFBP2 (insulin like growth factor binding protein 2)
- DAXX (death domain associated protein)
- IKBKB (inhibitor of nuclear factor kappa B kinase subunit beta)
- C5 (complement C5)
- SMNDC1 (survival motor neuron domain containing 1)
- ABCC6 (ATP binding cassette subfamily C member 6)
- ATF7IP (activating transcription factor 7 interacting protein)
- CARMIL1 (capping protein regulator and myosin 1 linker 1)
- CCP110 (centriolar coiled-coil protein 110)
- URI1 (URI1 prefoldin like chaperone)
- DKK3 (dickkopf Wnt signaling pathway inhibitor 3)
- PPP1R14B (protein phosphatase 1 regulatory inhibitor subunit 14B)
- ERAL1 (Era like 12S mitochondrial rRNA chaperone 1)
- CALR (calreticulin)
- SSBP2 (single stranded DNA binding protein 2)
- SPDL1 (spindle apparatus coiled-coil protein 1)
- ODR4 (odr-4 GPCR localization factor homolog)
- COPZ1 (coat protein complex I subunit zeta 1)
- CIB2 (calcium and integrin binding family member 2)
- P4HA2 (prolyl 4-hydroxylase subunit alpha 2)
- EIF3M (eukaryotic translation initiation factor 3 subunit M)
- LCOR (ligand dependent nuclear receptor corepressor)
- ADSS2 (adenylosuccinate synthase 2)
- COQ8A (coenzyme Q8A)
- RPA1 (replication protein A1)
- RSRP1 (arginine and serine rich protein 1)
- RNH1 (ribonuclease/angiogenin inhibitor 1)
- NOP14-AS1 (NOP14 antisense RNA 1)
- EDDM3B (epididymal protein 3B)
- DRAM1 (DNA damage regulated autophagy modulator 1)
- CTSS (cathepsin S)
- CCND2 (cyclin D2)
- CTDP1 (CTD phosphatase 1)
- B3GALT2 (beta-1,3-galactosyltransferase 2)
- REEP4 (receptor accessory protein 4)
- XBP1 (X-box binding protein 1)
- REX1BD (required for excision 1-B domain containing)
- CACNA1I (calcium voltage-gated channel subunit alpha1 I)
- BTC (betacellulin)
- POLD4 (DNA polymerase delta 4, accessory subunit)
- CLN3 (CLN3 lysosomal/endosomal transmembrane protein, battenin)
- ADAM17 (ADAM metallopeptidase domain 17)
- TSKU (tsukushi, small leucine rich proteoglycan)
- ASPH (aspartate beta-hydroxylase)
- BCR (BCR activator of RhoGEF and GTPase)
- CADM1 (cell adhesion molecule 1)
- BMP15 (bone morphogenetic protein 15)
- ANXA11 (annexin A11)
- DCAF8 (DDB1 and CUL4 associated factor 8)
- PTPRC (protein tyrosine phosphatase receptor type C)
- ADH5 (alcohol dehydrogenase 5 (class III), chi polypeptide)
- SMYD3 (SET and MYND domain containing 3)
- MNAT1 (MNAT1 component of CDK activating kinase)
- H3C11 (H3 clustered histone 11)

Set: CPC006 HA1E 24H-BRD-K60219430-10.0
